# AB-82-EP26_0.01uM

Organism: Homo sapiens
Source: Harmonizome dataset NIBR DRUG-seq U2OS MoA Box Gene Expression Profiles
Set type: drug perturbation
Association: gene-drug perturbation associations by differential expression of gene following drug perturbation
Measurement: gene expression by RNA-seq

Dose=0.01uM, 4-[1-[2-(Cyclopentylamino)pyrimidin-4-yl]-2-[3-(trifluoromethyl)phenyl]imidazol-4-yl]-1-methylpiperidin-4-ol, p38alpha MAPK Inhibitors targeting MAPK14 (Novartis, 10005638)

Increased expression (7):
AKR1B15, SNRPD2, FAU, TAGLN, C19orf33, KRT18, MYL6

Decreased expression (6):
PRC1, MRPS10, SLC38A2, HNRNPUL1, DHRS2, TMEM41A

Link: https://pubchem.ncbi.nlm.nih.gov/compound/10005638
